Experiment: MECP2 KO MOUSE GSE8720 CREEDSID GENE 2414 UP
Species: Mus musculus (genes given as human orthologs)
Database: ChEA3 benchmark signatures
Content: genes that go up after a single transcription factor is knocked out, knocked down or overexpressed (GEO study)

Genes (200):
TSHZ1, PARN, PEX12, SLIT1, DCC, RBM3, ZFPM2, CAVIN2, RPS4XP3, CNN3, GSG1L, LACTB2, AMOTL1, RAB31, RAB39B, MKRN3, DUSP28, MBOAT2, PCDHB7, CSGALNACT2, KCTD10, SMCO4, SYCE2, CIDEB, GFRA1,
RXRG, CREB3L2, TCAP, ELOVL5, NSMCE2, ENO3, TCERG1L, DTWD1, ATR, STARD10, ISLR, P3H3, NNAT, ST8SIA2, CACNA2D3, WDR81, PNPLA1, HAPLN1, PSMD1, LDHD, LRRTM4, MSS51, MLH1, BEX1, PRKG2,
CDR2, NELL1, REC8, SH3GL3, CNTN4, TIGD3, CDC14B, PELI2, DACT1, RELL1, BCL2, SIRT1, FBXL4, SWAP70, KIF26B, CSAD, FLRT3, MATN2, SYNDIG1, TUFT1, FBXL21P, FAM78A, LRRC20, NOS1, GLUL,
PRKG1, FOS, SEPTIN1, SVBP, MAF, GADD45A, HPCAL1, ZNF483, PCBP3, CEP290, TENT5C, AKAP5, FIG4, UXT, LHPP, CHMP1B, TOP1MT, INPP4B, CSF2RA, APPL2, DENND4C, KCNA3, BMPER, ITPKC, FUNDC1,
LPIN1, PCDHB3, ALDH16A1, RGS8, COL4A2, DAB1, NEGR1, GDPD3, ITIH5, CPT2, DSCAM, SMCO3, PIK3C3, LETM2, ITGA6, RBMS1, AKAP12, TMEM132C, HS3ST3A1, DDIT4L, GLRA2, KCNE4, TTC39A, SLC36A4, SAT1,
PXN, DBP, COL25A1, PTGDS, MYO1B, SREBF1, TNNI3, ZMYM6, RCN1, PNCK, TDP1, PTPN3, GCFC2, MGAT5B, CHD7, SLIT3, NGF, ARHGAP42, PPP1R14C, TRPS1, PICALM, NAPEPLD, BEND5, TXNDC16, MIR425,
TSPAN14, GEMIN7, PTPRF, FGFBP3, ADGRL2, KCNH5, GTF3A, LEMD2, MEDAG, NINL, CLIC4, SAMD12, ZFP30, RNF182, KDM1B, RAB42, EXD1, SAP30, CDA, CYP4X1, SNX24, PLCH1, SYNM, NTNG1, OLFM3,
LRRTM1, SLC25A13, NUDT8, CDH22, FOCAD, ZFP14, PDK1, TSPYL3, PRDM8, MIRLET7B, COL4A1, PTGR3, IGSF21, TSPAN2, HOMEZ, CST6, TENT5A, FAT1, ZNF250, COL5A1, TIMM21, PTPRG, GPHRB, TESK2, CHN2
